# VRK3 knockdown 96h A549

Organism: Homo sapiens
Source: Enrichr library L1000 Kinase and GPCR Perturbations
Set type: genes differentially expressed after knockdown, knockout, mutation or overexpression of the named gene
Resource: https://clue.io/

Up-regulated or higher (300):
ABCC6, ABHD18, ACOT11, ACSBG1, ACVR2A, ADAMTSL4, ADARB2, ADCY9, APC, APOL2, APOO, ARID1A, ARL4D, ARSD, ASMTL-AS1, ATG101, ATRNL1, AVPR1A, B2M, B4GALT7, BFAR, BLCAP, BMP7, BRF2, BTRC,
C19orf73, C6orf15, CABP5, CALCRL, CASS4, CDC40, CDK10, CEBPZ, CEP152, CEP43, CHIA, CHRNA1, CHRNB2, CIRSR, CLEC4E, CLOCK, CNTN5, CPLANE2, CRTAC1, CRYBA1, CRYBG2, CSPP1, CTLA4, CUL9, CUX1,
CXCR5, CYP2J2, DCAF4, DCLK2, DDR1-DT, DDX27, DELEC1, DHRS12, DHX34, DNAJB14, DNTTIP2, DPP3, DPY19L1P1, DRICH1, DTNA, DUSP13B, EBLN2, ECE1, EDRF1, EEF1A1, EFNB1, EGF, EHD1, EIF2B5, EIF3L,
EIF3M, ELK1, ERC2-IT1, EXOC7, FAM193B, FAM204A, FAM90A1, FASTKD2, FASTKD4, FBXO22, FGF23, FKBP14, FRYL, FUBP1, GAB1, GADD45A, GAPDH, GARNL3, GCNT4, GJB5, GNL3LP1, GOLGA6A, GPR75, GRIA1, H1-6,
H2BC15, HES2, HLCS, HSF2BP, HTR1E, IFT38, IL17A, IL4, IQCK, ITPKC, JUP, KCNA10, KIAA1654, KIF2A, KIR2DL1, KLHL18, KLHL21, KLHL27, KLHL29, KLHL35, LARP7, LATS1, LOC100131510, LOC100134713, LOC100506469,
LOC100507164, LOC100507284, LOC100507619, LOC441601, LOC644450, LOC647070, LOC729164, LRFN3, LTF, MCF2L-AS1, MCM3AP, MED15, MIEF1, MKRN3, MMP26, MPHOSPH10, MPZL1, MRPS12, MRTFA, MTNR1A, MTRF1L, MUC7, MUS81, MYCBP, MYO7B,
MYOD1, MYOZ3, NDUFAF7, NEK1, NLGN3, NOLC1, NOX3, NQO2, NSUN3, NSUN5P2, NXF2, ODAD2, OR1E1, OR1F2P, OR2B2, OR2F1, OR2H1, OR2S2, OR7E19P, OR7E24, OTUD4, PACS1, PAX8, PCDH11Y, PCDHA2,
PCM1, PDCD2, PEX3, PFN1, PICK1, PIK3C2B, PKD2L2, PKNOX2, PLA2G2E, PLAAT2, PLCG2, PML, POLG, POLR2A, POM121, POT1, PPAN, PPDPF, PPIA, PPP4R4, PPRC1, PRKAA2, PRKAG2, PRMT2, PRY,
PSG11, PSMB1, PSMD5, PSORS1C2, PTCH2, PVT1, QTMAN, RAB36, RBM26, REST, RGS6, RNF121, RNF19A, RPL10, RPL13, RPL14, RPL23A, RPL30, RPL35A, RPL37, RPL41, RPL7, RPS10, RPS12, RPS18,
RPS27A, RPS4X, RPS7, RREB1, RUNX2, S100A5, SEC62, SENP6, SERPINA3, SETDB1, SH2D3A, SH2D4A, SIAH1, SLC19A4P, SLC20A2, SLC25A30, SLC4A5, SLC7A5, SLF2, SNRNP35, SNX29, SNX3, SPACA1, SPACA9, SPIN2A,
SPTBN5, SREK1, SRP19, SSBP1, STAM2, SULT1B1, SUPT7L, SYN3, TAP2, TBC1D30, TBX6, TIAL1, TMPRSS5, TNR, TNXB, TPT1, TRAP1, TRAPPC10, TRIM29, TSPY1, TTLL1, TUBB6, UBC, UBE3A, URB1,
UROD, VILL, VPS50, WDR25, WNT2B, WNT8B, WRNIP1, ZBTB22, ZCWPW1, ZFPL1, ZHX3, ZKSCAN3, ZMYM1, ZNF205-AS1, ZNF211, ZNF221, ZNF274, ZNF3, ZNF335, ZNF355P, ZNF480, ZNF576, ZNF639, ZNF778, ZSCAN32

Down-regulated or lower (300):
IARS2, PLA2G4A, GABRR2, SEMA3G, GOLGA2P5, DRD4, SH3GLB2, POLR2L, ERO1B, NMNAT2, IGH, CHAF1A, JPH3, ATAD3A, CAPN5, C22orf46P, PSMC3IP, ANKS1B, PRPS1L1, CAMK1, PDIA6, MAPK8IP2, ESRRB, ZBTB14, TIMM10B,
DNAJC22, GABRQ, PDGFRA, RMND5B, CCDC28B, POLR3F, APOE, UBE2D2, PIWIL2, TADA3, IQCC, GPR31, WNT7A, ZWINT, UBQLN3, POLA2, ZNF76, FKRP, GPR45, PSMD9, HPGD, CABP2, NIP7, MAP2K1, EXT1,
SRP9, NUDT7, SPAG5, S100A6, H2AX, KIF2C, ERI2, SLC27A3, WDR76, CR1, BRF1, CDC25C, ADAM20, HROB, STK11, SOS2, PAPPA2, RNPS1, KAZALD1, ZNF771, SLC2A4, ABI2, CHAF1B, CHRNA9, CTPS2,
GLRA1, CSRP1, LBX1, CPNE6, MMP11, ESPL1, PTAFR, CYCS, CRYGC, PPP4C, GSK3A, RNASE1, CAMKK2, PRDM11, TOP3A, NEIL3, NAGA, GPD1, RGS11, RNF40, DAB1, MED13, ASIC4, PRDM8, CTSZ,
CCDC70, KLK15, GBX2, DCAF15, LOC254896, CFAP70, OR3A2, HSD17B3, HJURP, TMPO, PHGDH, CCDC134, GRM1, PARPBP, WASHC4, PLK4, CD9, GSTT4, CDC20, NHERF4, KLK14, OGFOD2, RAB2A, SHPK, RFPL2,
AMPD1, BRSK2, SNRNP70, RITA1, FGF17, AZGP1P1, CEP104, PLIN2, LFNG, MYO10, LRRC41, LOC100128640, DVL2, SNRPA, SPSB3, MAP7D3, SGF29, TMEM151B, ICMT, TRIO, CKS1B, HECW1, CYP7B1, IGHA1, EWSR1,
NCAPH2, ACADS, PIMREG, SYT5, ATAD5, PPP2R1B, EGFL6, ORC6, CACNA1B, KIF4A, TRAF2, NSL1, ST8SIA2, TTK, BUB1, CENPM, ARHGEF11, SHMT1, GNG13, ERBB3, PIGQ, RECQL4, APAF1, GNAT1, AGO3,
CCDC40, AQP7, FOXL1, NEK2, SAP130, FOXM1, TYMS, ATF6B, RPS6, TIMELESS, CENPO, SMO, BRCA1, RBMXL2, INVS, PRKCG, SOX14, GTSE1, NAALADL1, PLSCR1, GPN3, MTNR1B, NEURL1, RGR, NIN,
POLR3K, MKRN7P, SORT1, ITPK1, KLHL7, NT5M, TGFBRAP1, NUP210, BFSP2, TROAP, AGFG2, PIN1P1, TFAP4, H2AZ1, NTHL1, NAGLU, KHSRP, TUBA8, GIPR, MALT1, CMA1, RHOT1, LRRC14, FUBP3, MTSS2,
EXPH5, TNNI3K, ADAM12, NPPA, ID2B, EIF5A2, AR, SAP30, RDH5, PIK3C3, SYNJ2, MRPS14, TVP23B, ZNF444, MAP3K1, SURF2, H4C13, WDHD1, SLC22A17, AKIP1, NPAS1, CENPI, TBC1D29P, TRAIP, INPP5J,
GPR25, CD300C, RTEL1, GRIP2, ARVCF, ATP2B3, CRYGA, CDCA8, USP27X, SUZ12, PLEKHH3, FOXE3, ASF1B, CEACAM21, MAD1L1, SLC25A42, GPSM3, LILRA2, ATP1A3, IGHV5-78, RPN1, APBB1, PSPN, CDHR5, SCNN1D,
FBXO41, SPANXC, RASSF8, CDX4, FBP2, FKBP4, AVP, TADA2A, ZNF197, RAD54L, CLPS, MAPK8IP3, CXXC1, CCNF, AMELY, PTGDR, ARF6, LBR, ZNF821, PDIA4, SMARCD1, CAMK2B, ATP6V0A2, KPNA2, PLCB1
